Organism: Homo sapiens
Source: CM4AI KOLF21J CRISPRi Gene Perturbation Atlas, Harmonizome

Up-regulated genes (218):
ABCA4, ABCG8, ACO2, ACOT4, ACTL10, ACVRL1, ADAD2, ADCY4, ALG10, ALOX15B, ANKRD63, AP1AR, AP2B1, ARL6IP1, ARMC12, ASIC3, ASMT, BAZ2B, BCL2L10, BCL7A, BMP3, BTNL9, C17orf78, C1GALT1C1L, C1QTNF12,
C1QTNF9B, C4orf50, C6orf132, CACNA1F, CAMK2A, CAPZA1, CASQ2, CCDC149, CCR9, CELA3B, CFAP47, CFAP52, CFAP53, CHIT1, CHST5, CNGB3, CPA3, CRYGC, CSTL1, CYP2C19, DCAF10, DNAH8, DYNLT3, EBP, EGR2,
EPO, ERVV-2, EVPL, FAM153A, FAM228A, FAM240C, FCER2, FCRL1, FIBIN, FZD7, GAB2, GABRB2, GANAB, GATA4, GCGR, GGCX, GH1, GOLGA8K, GPR173, GPR18, GRM2, GRN, GUCY2F, H2BW1, H3C13,
HEY2, HRH4, IFT74, IGFBP7, IL1R2, IL36R, ISM2, ITGB4, ITGBL1, ITIH2, KCNF1, KCNK2, KIAA1755, KIF20A, KLK7, LBHD1, LCP1, LHX5, LPAR4, LRG1, LRRC10B, LRRC19, LRRC32, LRRC3B, LRRC43,
LRRN4CL, LY6G6C, LY6S, MAP3K19, MAP4K1, MB21D2, MINDY4, MKX, MLANA, MLN, MUC6, MYOC, NANOS3, NBR1, NLRP3, NMUR1, NOS1AP, NPAS4, NPIPA9, NR0B1, NXF2B, OCM2, OIP5, OLFM1, OR1G1,
OR52A5, OR52E4, OR52P1, OR6B1, OSGIN1, OTOS, OVGP1, P2RX2, P2RY8, PATE2, PDYN, PGAP6, PHIP, PIWIL1, PLA2G15, PLEK2, PLIN1, PRM1, PROC, PROZ, PSKH2, PTGER3, PTK6, PTPN20, PTPRQ,
RAB39B, RBBP5, RDH8, REM2, RIBC1, RMP64, RSPH1, S100P, SAG, SCRT2, SEC23B, SELPLG, SEMA3G, SERPINB2, SERTM2, SFTPC, SFXN2, SGPL1, SGPP2, SH2B3, SH2D1B, SIDT1, SLC17A1, SLC22A9, SLC25A45,
SLC2A2, SLC38A3, SLC52A1, SLC6A1, SLC6A13, SLC6A18, SLC6A4, SLCO2B1, SLFN12L, SNAI2, SOHLH1, SPDEF, SPOCK2, SRSF5, STRC, TAPBPL, TAS2R10, TBX15, TBX3, TCEAL5, TCF21, TCN1, TENT5C, TGM6, THEMIS,
THSD8, TMEM176B, TMEM86B, TMEM88, TMOD2, TMPRSS15, TNR, TRPS1, TTR, VAT1, WDR64, WNT2, YTHDC1, ZBTB16, ZNF503, ZNF534, ZNF804B, ZXDC

Silenced gene: NCOR1
